Set: RGS12
Organism: Homo sapiens
Source: Harmonizome dataset CM4AI KOLF21J CRISPRi Gene Perturbation Atlas
Set type: gene perturbation
Association: gene-gene perturbation associations by differential expression of gene A following perturbation of gene B
Measurement: gene expression by RNA-seq
regulator of G-protein signaling 12. This gene encodes a member of the 'regulator of G protein signaling' (RGS) gene family. The encoded protein may function as a guanosine triphosphatase (GTPase)-activating protein as well as a transcriptional repressor. This protein may play a role in tumorigenesis. Multiple transcript variants encoding distinct isoforms have been identified for this gene. Other alternative splice variants have been described but their biological nature has not been determined. [provided by RefSeq, Jul 2008] (NCBI Entrez Gene Database, 6002)

Increased expression (250):
ACTL10, CELF6, SPINK4, NXPH3, TRIM15, PCDHB6, TNNI1, MILR1, DGAT2L6, HGF, PEAR1, CLEC19A, SCG2, ZNF503, OR5H6, PTTG2, HLX, HMGCLL1, AGTR1, SELPLG, WIPI2, CHADL, SLC6A1, ZBTB9, MAP3K7CL,
OR10A3, KCNJ9, OLIG1, RPEL1, GYS2, FNDC3B, ITIH1, SLC22A7, FAM9C, CYP4A22, SLC10A6, SMCO1, TWIST1, NPR3, SULT6B1, CAPS, OPRL1, GPR26, TNFAIP3, SFTPD, RGPD4, RLN1, ANKK1, CCDC38, MUC22,
B3GNT3, OR2T8, PITX2, SECTM1, SPMIP10, CIROP, RTL5, WHRN, GASK1B, DEPP1, ENTR1, CCN3, STYXL2, GBP2, CLDN14, CLDN16, CPLANE2, MPIG6B, DRC5, PNMA6F, SPEGNB, C17orf113, LOC128125822, LOC124903372, SRARP,
AKAIN1, UBE2L5, TMEM225B, ITPRID1, PNLIPRP1, ZNF226, DUSP8, PRRT1, CXCL16, CXCL14, CYP3A4, CKM, FCGR2B, HPR, EDAR, IRF5, MAGEB2, GGT5, RFWD3, OR2L5, FRG2C, SPRR2A, FMO3, FOXC1, XKRX,
MYL10, TBX10, ABCA9, RNF186, ACE2, CDSN, RAB44, IRX1, DNAJC22, ZNF703, EDN2, CSTA, CERKL, EFCAB9, GRB10, ETNPPL, ARR3, TDRD10, ITGAX, MYF6, IL17REL, OR13A1, DMTN, BPIFB4, CIDEA,
CMTM5, OR3A1, ERMN, TBPL2, TIGIT, SLC6A13, CLEC4G, ALDH3B2, GPR62, ZIM2, PENK, HSD11B1, GSC2, SLC25A31, SMPD1, TEX29, GJC2, TMEM31, SMIM17, OCM, IRGM, FIBIN, SHISA8, TEKT2, CDK20,
COL17A1, PABPN1L, ZC3H11D, UTS2R, RIIAD1, CD8A, RP1, VTCN1, GPRC5A, IFITM10, GH2, APOL3, ANXA1, CHAD, NAT16, PRICKLE4, CETP, IFNE, TMPRSS12, ARGFX, MSLN, KCNJ13, SLC7A4, CEACAM21, ASCL5,
CACNG3, LPAR5, PRR15L, MS4A12, ABCA10, FOXG1, PTGDR, PAGE2B, LPA, ADAM12, LRRC55, HPGD, CSF2RA, TIGD3, TMEM278, TAPT1, TRIM4, LRRN4, FTH1, REXO2, SACK1G, CCNI, PNISR, EXOSC7, TSPYL2,
COMMD9, CFAP52, SMARCE1, BFSP2, VPS37B, LHFPL4, H2AC7, BRD3, KLHL25, B4GALNT3, FECH, PODXL, E2F4, TYRO3, RBM18, ATP6V1E1, HSPB8, SP8, KDM1A, CAPNS1, DXO, PRKAR2B, SLC26A6, BMP2K, RCC1,
ROBO1, RBM17, TSEN2, DEPDC5, MTX2, PMVK, SLC9C1, ATAD2B, N4BP1, PWP1, TNFRSF18, EIF1, H4C8, ATR, HPN, PTMA, SMIM7, FBXL17, ECI2, LANCL1, FAM229B, NSUN6, BASP1, HAAO, WWP1

Decreased expression (127):
- INAFM1 (InaF motif containing 1)
- ATG4C (autophagy related 4C cysteine peptidase)
- KNDC1 (kinase non-catalytic C-lobe domain containing 1)
- ARMC7 (armadillo repeat containing 7)
- BEST1 (bestrophin 1)
- SLC25A25 (solute carrier family 25 member 25)
- SCART1 (scavenger receptor family member expressed on T cells 1)
- CDC27 (cell division cycle 27)
- ZFP3 (ZFP3 zinc finger protein)
- MRPL12 (mitochondrial ribosomal protein L12)
- MYLK3 (myosin light chain kinase 3)
- MEI1 (meiotic double-stranded break formation protein 1)
- CCDC39 (coiled-coil domain 39 molecular ruler complex subunit)
- JARID2 (jumonji and AT-rich interaction domain containing 2)
- ZNF230 (zinc finger protein 230)
- CBFA2T3 (CBFA2/RUNX1 partner transcriptional co-repressor 3)
- LMOD1 (leiomodin 1)
- MRTFA (myocardin related transcription factor A)
- PDAP1 (PDGFA associated protein 1)
- ZNF784 (zinc finger protein 784)
- EVPL (envoplakin)
- ZNF575 (zinc finger protein 575)
- MST1R (macrophage stimulating 1 receptor)
- KIAA1755 (KIAA1755)
- PRX (periaxin)
- ARHGAP9 (Rho GTPase activating protein 9)
- ZBTB42 (zinc finger and BTB domain containing 42)
- TUBA3D (tubulin alpha 3d)
- SLC46A2 (solute carrier family 46 member 2)
- PCDHA5 (protocadherin alpha 5)
- PCDHGA12 (protocadherin gamma subfamily A, 12)
- TBX22 (T-box transcription factor 22)
- XPNPEP2 (X-prolyl aminopeptidase 2)
- LTC4S (leukotriene C4 synthase)
- HORMAD2 (HORMA domain containing 2)
- PXT1 (peroxisomal testis enriched protein 1)
- SPDYC (speedy/RINGO cell cycle regulator family member C)
- PRM1 (protamine 1)
- TTC22 (tetratricopeptide repeat domain 22)
- ALOXE3 (arachidonate epidermal lipoxygenase 3)
- H4C1 (H4 clustered histone 1)
- CFAP100 (cilia and flagella associated protein 100)
- C1orf105 (chromosome 1 open reading frame 105)
- CCNP (cyclin P)
- ADCY4 (adenylate cyclase 4)
- H3C14 (H3 clustered histone 14)
- PNMA8C (PNMA family member 8C)
- TMOD2 (tropomodulin 2)
- GPR34 (G protein-coupled receptor 34)
- CPSF4L (cleavage and polyadenylation specific factor 4 like)
- CATSPERQ (catsper channel auxiliary subunit theta)
- BAIAP3 (BAI1 associated protein 3)
- GPR87 (G protein-coupled receptor 87)
- RNF112 (ring finger protein 112)
- GCSAM (germinal center associated signaling and motility)
- C10orf53 (chromosome 10 open reading frame 53)
- TMEM190 (transmembrane protein 190)
- CD79B (CD79b molecule)
- GLIPR1L2 (GLIPR1 like 2)
- FUS (FUS DNA/RNA binding protein)
- PEX26 (peroxisomal biogenesis factor 26)
- CAMK4 (calcium/calmodulin dependent protein kinase IV)
- DUSP4 (dual specificity phosphatase 4)
- FAM169A (family with sequence similarity 169 member A)
- COPS5 (COP9 signalosome subunit 5)
- SNAP23 (synaptosome associated protein 23)
- ADD1 (adducin 1)
- CCDC57 (coiled-coil domain containing 57)
- MMRN2 (multimerin 2)
- CCDC159 (coiled-coil domain containing 159)
- DTWD1 (DTW motif tRNA-uridine aminocarboxypropyltransferase 1)
- SAMD10 (sterile alpha motif domain containing 10)
- CROCC (ciliary rootlet coiled-coil, rootletin)
- MAP3K15 (mitogen-activated protein kinase kinase kinase 15)
- ORAI2 (ORAI calcium release-activated calcium modulator 2)
- NUCLEOLIN (nucleolin multifunctional protein)
- ACP2 (acid phosphatase 2, lysosomal)
- ZNF747 (zinc finger protein 747)
- VAMP7 (vesicle associated membrane protein 7)
- CCNL1 (cyclin L1)
- ACSF2 (acyl-CoA synthetase family member 2)
- ID1 (inhibitor of DNA binding 1)
- CTNNBL1 (catenin beta like 1)
- NRG3 (neuregulin 3)
- RGS12 (regulator of G protein signaling 12)
- PARP10 (poly(ADP-ribose) polymerase family member 10)
- CCDC78 (coiled-coil domain containing 78)
- COLEC11 (collectin subfamily member 11)
- FLT3 (fms related receptor tyrosine kinase 3)
- HECW1 (HECT, C2 and WW domain containing E3 ubiquitin protein ligase 1)
- WASHC1 (WASH complex subunit 1)
- TBCK (TBC1 domain containing kinase)
- BOLA3 (bolA family member 3)
- CDH20 (cadherin 20)
- TGFBR3L (transforming growth factor beta receptor 3 like)
- BLTP1 (bridge-like lipid transfer protein family member 1)
- MAP3K7 (mitogen-activated protein kinase kinase kinase 7)
- TAFA5 (TAFA chemokine like family member 5)
- TMEM114 (transmembrane protein 114)
- MPZL3 (myelin protein zero like 3)
- CWC15 (CWC15 spliceosome associated protein)
- MBD5 (methyl-CpG binding domain protein 5)
- ELOF1 (elongation factor 1)
- SPECC1L (sperm antigen with calponin homology and coiled-coil domains 1 like)
- PAQR9 (progestin and adipoQ receptor family member 9)
- CFAP73 (cilia and flagella associated protein 73)
- HDAC3 (histone deacetylase 3)
- SF3B1 (splicing factor 3b subunit 1)
- IARS1 (isoleucyl-tRNA synthetase 1)
- SAMD4B (sterile alpha motif domain containing 4B)
- CDH12 (cadherin 12)
- MON1A (MON1 vesicular trafficking associated A)
- KIF21A (kinesin family member 21A)
- ARHGAP19 (Rho GTPase activating protein 19)
- DOT1L (DOT1 like histone lysine methyltransferase)
- USP22 (ubiquitin specific peptidase 22)
- SLC10A1 (solute carrier family 10 member 1)
- SAXO2 (stabilizer of axonemal microtubules 2)
- MAP3K4 (mitogen-activated protein kinase kinase kinase 4)
- MEAK7 (MTOR associated protein MEAK7)
- HMBOX1 (homeobox containing 1)
- ATIC (5-aminoimidazole-4-carboxamide ribonucleotide formyltransferase/IMP cyclohydrolase)
- RPRD1B (regulation of nuclear pre-mRNA domain containing 1B)
- PPIP5K2 (diphosphoinositol pentakisphosphate kinase 2)
- DENND5B (DENN domain containing 5B)
- ROR1 (ROR family WNT receptor 1)
- CCDC90B (coiled-coil domain containing 90B)
